# BRD-K55623459

Organism: Homo sapiens
Source: Harmonizome dataset LINCS L1000 CMAP Chemical Perturbation Consensus Signatures
Set type: small molecule perturbation
Association: gene-small molecule associations by differential expression of gene following small molecule perturbation
Measurement: gene expression by L1000 assay

Increased expression (61):
- PIP4K2B (phosphatidylinositol-5-phosphate 4-kinase type 2 beta)
- SNORA21 (small nucleolar RNA, H/ACA box 21)
- NFATC3 (nuclear factor of activated T cells 3)
- PCGF2 (polycomb group ring finger 2)
- CCL15 (C-C motif chemokine ligand 15)
- LINC02249 (long independently transcribed non-coding RNA 2249)
- MATK (megakaryocyte-associated tyrosine kinase)
- ACACA (acetyl-CoA carboxylase alpha)
- SMAD3 (SMAD family member 3)
- NKG7 (natural killer cell granule protein 7)
- MED1 (mediator complex subunit 1)
- CWC25 (CWC25 spliceosome associated protein)
- GZMH (granzyme H)
- KRT24 (keratin 24)
- GP1BB (glycoprotein Ib platelet subunit beta)
- DUOX1 (dual oxidase 1)
- ST20 (suppressor of tumorigenicity 20)
- NTHL1 (nth like DNA glycosylase 1)
- NSDHL (NAD(P) dependent 3-beta-hydroxysteroid dehydrogenase NSDHL)
- TLE6 (TLE family member 6, subcortical maternal complex member)
- PIK3IP1 (phosphoinositide-3-kinase interacting protein 1)
- ELAVL3 (ELAV like RNA binding protein 3)
- TMC5 (transmembrane channel like 5)
- TCAP (titin-cap)
- EGFL7 (EGF like domain multiple 7)
- RASAL2 (RAS protein activator like 2)
- ATP8B2 (ATPase phospholipid transporting 8B2)
- ZNF205 (zinc finger protein 205)
- MYH1 (myosin heavy chain 1)
- TRMT1L (tRNA methyltransferase 1L)
- KYAT1 (kynurenine aminotransferase 1)
- GNL1 (G protein nucleolar 1)
- DZIP3 (DAZ interacting zinc finger protein 3)
- ATG16L1 (autophagy related 16 like 1)
- UBA5 (ubiquitin like modifier activating enzyme 5)
- SHC3 (SHC adaptor protein 3)
- CSRP1 (cysteine and glycine rich protein 1)
- TULP3 (TUB like protein 3)
- TBX6 (T-box transcription factor 6)
- GPATCH1 (G-patch domain containing 1)
- PSMB3 (proteasome 20S subunit beta 3)
- LDAH (lipid droplet associated hydrolase)
- GOLGA2P5 (GOLGA2 pseudogene 5)
- CD9 (CD9 molecule)
- CCL5 (C-C motif chemokine ligand 5)
- GZMA (granzyme A)
- SYNRG (synergin gamma)
- VRTN (vertebrae development associated)
- CNPY4 (canopy FGF signaling regulator 4)
- CDK12 (cyclin dependent kinase 12)
- AKAP12 (A-kinase anchoring protein 12)
- WNT5A (Wnt family member 5A)
- RWDD2A (RWD domain containing 2A)
- SCGB2A2 (secretoglobin family 2A member 2)
- APOBEC3F (apolipoprotein B mRNA editing enzyme catalytic subunit 3F)
- PLCH2 (phospholipase C eta 2)
- RASA2 (RAS p21 protein activator 2)
- FGF2 (fibroblast growth factor 2)
- PLA2G15 (phospholipase A2 group XV)
- CERS4 (ceramide synthase 4)
- STARD3 (StAR related lipid transfer domain containing 3)

Decreased expression (109):
TES GNAS NELFCD UGT2B17 IL1RAPL2 MAN2B1 SLC25A3 CHRM5 LHX3 RBM4 GCG GSTM2 GSTM1 NPY6RP CTRC ASCL3 CDX1 CNR2 BEST2 ACTB SLC5A7 GAD2 HPS6 H3-3B SPINK4
RPL28 RPS20 PNMA8A EIF3I ADAM5 FRYL REG3A SSX7 PNLIPRP1 NXPE4 CELA3B RPLP2 MRPS16 ATP5F1E GNAO1 WT1-AS PDE6B IPO13 PSMD12 PLA2G2F GJB4 ANK1 TACR2 CLCA1 BMP15
GPA33 MS4A5 SST SUMO4 CTNNA3 CD101 GML REG1B DEFA5 FOXE3 ATP5MG CXCR5 UBA52 ATP5F1A RPL11 WDR55 TACC1 DGCR11 KIF3B MAS1 SLC8A2 MED31 TBC1D1 PRSS1 SMCP
MAP7 CHAT KHDRBS2 CD33 ASB8 DENND1A EIF2B2 TFDP3 TPT1 GHRHR AKIRIN1 ABCA4 KLHL18 LINC00652 YWHAH-AS1 CCL11 NCAPG2 TUBA1B REG1A OR1A1 TUBA1C ARHGAP44 NAT2 CETN1 GRB2
KLK5 DSCAM EPHB2 PGCKA1 ATP5PD USH1C ORMDL2 ODF1 PNOC
